Set: Supplemental, PMC5457620 (Tablesupplemental)
Species: Homo sapiens
Database: Enrichr library Table Mining of CRISPR Studies
Study: PMC5457620
Set type: hits from tables of published CRISPR screens

Genes (104):
ABO, ACAD11, ADARB2, ADH5, AKT1, AMPD3, ARL15, ASAP3, ASIC2, ATG7, BCAM, BCL2L14, BCL3, BRAP, BRCA2, CCT8L2, CITED2, CLASP1, CLPTM1, CMIP, CMTM6, CPS1, CR1L, CSNK1G3, DLG4,
DNAH11, EHBP1, ERGIC3, ESRRG, EVI5, FAM117B, FAM13A, FN1, FRK, FTO, GABRR1, GPAM, GPATCH2L, GPR146, GRIN3A, GSK3B, HAS1, HBS1L, HFE, HPR, IKZF1, ILRUN, IRF2BP2, IRS1, KAT5,
KCNK17, KLF14, LACTB, LCT, LILRA3, MAFB, MC4R, MIR148A, MTARC1, MTMR3, NAT2, NYNRIN, OR4C46, PABPC4, PDE3A, PEPD, PGS1, PHLDB1, PLEC, PXK, R3HDM1, RAB3GAP1, RAF1, RAP1GAP, RBM5,
RORA, RSPO3, SETD2, SIK3, SLC23A2, SLC39A8, SMIM20, SNX13, SNX5, SOX17, SPTLC3, SPTY2D1, ST3GAL4, STAB1, TAF1B, TMC2, TMEM176A, TMEM200A, TOM1, TOP1, TRPS1, UBASH3B, UBE2L3, UGT1A1, UGT3A1,
VEGFA, ZNF648, ZNF664, ZNF665
